Set: MAP4K4
Organism: Homo sapiens
Source: Enrichr library LINCS L1000 CRISPR KO Consensus Sigs
Set type: genes differentially expressed after knockdown, knockout, mutation or overexpression of the named gene
Resource: https://maayanlab.cloud/sigcom-lincs/#/Download

Up-regulated or higher (243):
ACTA2 ACTG2 ADAMDEC1 ADAMTS1 ADM AKT3 AMACR ANGPT1 ANTXR1 ANXA1 AOPEP AP1S2 AREG ARL6IP5 ARMCX1 ASCL1 ATF3 ATP6V1D ATP8B4 BAG2 BAG3 BAMBI BASP1 BCAT1 BCL2A1
BEX1 BEX3 BICD2 BTG1 BTG3 CA2 CAST CCN1 CCNB1IP1 CCND2 CD2AP CD55 CDH17 CDKN1A CEACAM1 CEACAM5 CEACAM6 CEMIP CHGB CHMP5 CHORDC1 CITED2 CKS2 CLCA4 COCH
COL11A1 CREM CRK CRYAB CSRP2 CST1 CST4 CXADR CXCL11 CXCL3 CXCL8 CYB5R4 DNAJA1 DNAJB9 DNAJC6 DRAM1 DSC3 DSG3 DSP DST DUSP10 DUSP14 EGR1 EIF3J ELANE
ELL2 ENTPD3 EOGT ERMP1 ERP44 ESRP1 FABP5 FAR2 FBN2 FILIP1L FLT3 FOXD1 GADD45A GCH1 GDE1 GJA1 GOLGA8A GOLT1B GRAMD2B GTF2H3 HBD HEY1 HOPX HSPA1A HSPA2
HSPA4L HSPB8 HSPH1 HTATIP2 HTRA1 ICA1 ID3 IFRD1 INHBA ISG20 JUNB KANK1 KLF4 KLF6 KLF9 KRT14 KRT16 KRT20 KRT6A KRT6B KRT81 LAMP5 LPIN1 LSM3 LXN
LYRM2 MAGEA3 MAGEA6 MAL MAP7 MAPK6 ME1 ME2 MICA MID1 MITF MMP8 MPDZ MPO MYC MYO6 NDUFB5 NEBL NEU1 NFKBIA NOX1 NPIPB3 NRIP1 PCDH9 PCLAF
PCP4 PDHX PERP PFKP PHACTR2 PLA2G4C PLCB4 PLPPR4 PLS3 PMAIP1 POLR1D POPDC3 PPP1R15A PROM1 PRTN3 PSMA3 PTPRO RC3H2 RCAN1 RELB RGS1 RGS17 RHCG RHOBTB3 RIDA
RNFT1 RPF1 RPS6KB1 RRAGD RSL24D1 RTCA RUBCNL S100A8 S100A9 SCG2 SERPINB2 SERPINB7 SERPINE1 SGK1 SLC12A2 SLC19A2 SLC25A46 SLC2A5 SLC31A2 SLC35A3 SLC38A1 SLC39A8 SMPDL3A SNTB1 SNX11
SPINK2 SPRR1A SPRR1B SPRR2B SPRR3 SPRY2 STOM SYT1 TAP1 TCIM TDG TENT5A TFF1 TFF3 TFRC THBS1 TIMM22 TIPARP TMEM47 TNFRSF11B TPD52 TPD52L1 TSC22D2 TSLIG3A TUBB6
TUFT1 TXNDC9 TYRP1 UCHL1 UPK1B VSIG4 WASF1 WASHC3 WIPI1 WSB2 YAF2 YRDC ZBTB38 ZFAND1 ZNF43 ZNF430 ZNF85 ZNF91

Down-regulated or lower (244):
A2M, ABCB6, ABCC3, ADA2, ADGRG2, AFP, AGR2, AHSG, AKR1B10, AKR1C1, AKR1C2, AKR1C3, AKR7A2, AKT1, ALB, ALDH1A2, ALDH1A3, ALDH2, AMBP, ANO1, ANPEP, APOA1, APOA2, APOB, APOC3,
APOH, ARAP3, ASGR1, ASGR2, ASPN, AZGP1, BCAM, BIN1, BST2, C1R, C1S, C3, CASP10, CCL20, CD74, CD93, CDC20, CDC42EP4, CDCA4, CES1, CFH, CFI, CHI3L1, CHST1, CHST15,
CKAP4, CKLF, COG2, COL14A1, COL1A2, COL3A1, CP, CPB1, CPNE1, CSGALNACT1, CTSH, CXCR4, CYP1B1, CYP4B1, DCXR, DDX42, DHRS3, DPYD, DPYSL2, EIF2AK1, ENAH, EPHX1, EXT1, FBLN1, FCGRT,
FGA, FGG, FIS1, FOLR1, FRZB, FTO, FUCA1, FUS, FZD10, G0S2, GALNT12, GANAB, GAS2, GATAD2A, GC, GIMAP4, GPRC5C, GPX1, GPX4, GRAMD1C, GRB14, GSTA1, GSTT1, GTF2H4, HADH,
HAL, HLA-DQA1, HMGB2, HNRNPA0, HNRNPA3, HNRNPD, ID1, IFI16, IFI30, IFITM1, IFITM2, IFITM3, IGF1, IGFBP1, IGFBP6, IL17RB, IL1R1, IQSEC1, ISLR, ISYNA1, ITIH2, ITPR3, JAG2, JCHAIN, KDM1A,
KDM3B, KIF20A, KYNU, LAMP1, LMNB1, LPAR6, LRIG1, MAP4K4, MARCKSL1, MB, MCM5, MDK, MET, MGP, MMP2, MMP7, MPRIP, MPZL2, MSLN, MYBL1, NDRG3, NELL2, NES, NID1, NLRP2,
NMT2, NMU, NOTCH3, NPTX2, NQO1, NR2F1, NRP1, NUCKS1, NUSAP1, OGN, OLFM1, ORM1, PACSIN2, PALMD, PAPSS1, PDE4A, PDIA3, PDZD2, PDZK1IP1, PER2, PID1, PJA1, PLAAT4, PLPP3, PLXND1,
PNMA1, POLE2, PPP1R3C, PRDX2, PRKCB, PTP4A2, RAB20, RAD23B, RARRES2, RBM47, RBP1, RCBTB2, REEP1, RERE, RESF1, RNASE1, RTN1, RXRA, SCGB1D2, SCGB2A1, SDC1, SEMA4C, SERINC5, SERPINA1, SERPINA5,
SERPINB9, SERPINE2, SIRT3, SLC16A5, SLF2, SLPI, SNRNP200, SP3, SPINK1, SPON1, SPRED2, SSBP2, ST6GAL1, STEAP3, SUB1, SULT1A1, SYBU, TAF15, TAX1BP3, TBC1D9, TBCD, TBL1X, TCFL5, TFPI, THY1,
TMC5, TMEM131L, TMPRSS3, TMSB15A, TMT1A, TMX4, TPSAB1, TPSB2, TRIB2, TSPAN7, UBE2E3, UGDH, VTCN1, WNT5A, ZCCHC24, ZFP36L1, ZHX2, ZNF217, ZNF423
